Gene set: clozapine-6988
Species: Homo sapiens
Database: Harmonizome dataset CMAP Signatures of Differentially Expressed Genes for Small Molecules
Set type: small molecule perturbation
Association: gene-small molecule associations by differential expression of gene following small molecule perturbation
Measurement: gene expression by microarray

Increased expression (100):
- ADAMTS13 (ADAM metallopeptidase with thrombospondin type 1 motif 13)
- ADCK2 (aarF domain containing kinase 2)
- AGPAT3 (1-acylglycerol-3-phosphate O-acyltransferase 3)
- AMPD3 (adenosine monophosphate deaminase 3)
- AMT (aminomethyltransferase)
- AQR (aquarius intron-binding spliceosomal factor)
- AUTS2 (activator of transcription and developmental regulator AUTS2)
- CALML3 (calmodulin like 3)
- CCDC93 (CCC complex scaffolding subunit CCDC93)
- CD4 (CD4 molecule)
- CD79B (CD79b molecule)
- CFLAR (CASP8 and FADD like apoptosis regulator)
- COL7A1 (collagen type VII alpha 1 chain)
- CYP2D6 (cytochrome P450 family 2 subfamily D member 6 (gene/pseudogene))
- DOK4 (docking protein 4)
- DOK5 (docking protein 5)
- DPYSL4 (dihydropyrimidinase like 4)
- DRD2 (dopamine receptor D2)
- EFNA3 (ephrin A3)
- EMC1 (ER membrane protein complex subunit 1)
- ENTPD1 (ectonucleoside triphosphate diphosphohydrolase 1)
- ESR1 (estrogen receptor 1)
- FGF4 (fibroblast growth factor 4)
- FHL1 (four and a half LIM domains 1)
- FLJ42627 (uncharacterized LOC645644)
- FXYD2 (FXYD domain containing ion transport regulator 2)
- GADD45G (growth arrest and DNA damage inducible gamma)
- GLS (glutaminase)
- GNL3LP1 (G protein nucleolar 3 like pseudogene 1)
- GPR137 (G protein-coupled receptor 137)
- GRK2 (G protein-coupled receptor kinase 2)
- GRM1 (glutamate metabotropic receptor 1)
- H3C2 (H3 clustered histone 2)
- HFE (homeostatic iron regulator)
- HLA-DRB6 (major histocompatibility complex, class II, DR beta 6 (pseudogene))
- HNMT (histamine N-methyltransferase)
- ID4 (inhibitor of DNA binding 4)
- IGFBP5 (insulin like growth factor binding protein 5)
- INPP5B (inositol polyphosphate-5-phosphatase B)
- IRF2BP1 (interferon regulatory factor 2 binding protein 1)
- ITGA10 (integrin subunit alpha 10)
- JADE2 (jade family PHD finger 2)
- JRK (Jrk helix-turn-helix protein)
- KDM5A (lysine demethylase 5A)
- KMT5A (lysine methyltransferase 5A)
- LEPR (leptin receptor)
- LY6G6C (lymphocyte antigen 6 family member G6C)
- MAFF (MAF bZIP transcription factor F)
- MAPK10 (mitogen-activated protein kinase 10)
- MED6 (mediator complex subunit 6)
- MED9 (mediator complex subunit 9)
- MYL10 (myosin light chain 10)
- NKTR (natural killer cell triggering receptor)
- NMT2 (N-myristoyltransferase 2)
- NR4A1 (nuclear receptor subfamily 4 group A member 1)
- NTRK3 (neurotrophic receptor tyrosine kinase 3)
- OGA (O-GlcNAcase)
- PAQR6 (progestin and adipoQ receptor family member 6)
- PATJ (PATJ crumbs cell polarity complex component)
- PDE6B (phosphodiesterase 6B)
- PER1 (period circadian regulator 1)
- PLEKHA2 (pleckstrin homology domain containing A2)
- PLEKHO2 (pleckstrin homology domain containing O2)
- PTCRA (pre T cell antigen receptor alpha)
- QKI (QKI, KH domain containing RNA binding)
- RAD51B (RAD51 paralog B)
- RASAL2 (RAS protein activator like 2)
- RGS12 (regulator of G protein signaling 12)
- RIMS3 (regulating synaptic membrane exocytosis 3)
- RRBP1 (ribosome binding protein 1)
- RSU1 (Ras suppressor protein 1)
- RYR2 (ryanodine receptor 2)
- SCAPER (S-phase cyclin A associated protein in the ER)
- SERPINB9 (serpin family B member 9)
- SKIL (SKI like proto-oncogene)
- SLC18A1 (solute carrier family 18 member A1)
- SLC30A3 (solute carrier family 30 member 3)
- SLC6A6 (solute carrier family 6 member 6)
- SNAI2 (snail family transcriptional repressor 2)
- SSX2IP (SSX family member 2 interacting protein)
- STAG3L1 (STAG3 cohesin complex component like 1 (pseudogene))
- SYBU (syntabulin)
- SYNC (syncoilin, intermediate filament protein)
- TADA2A (transcriptional adaptor 2A)
- TAF6L (TATA-box binding protein associated factor 6 like)
- TAFAZZIN (tafazzin, phospholipid-lysophospholipid transacylase)
- TAGLN3 (transgelin 3)
- TASL (TLR adaptor interacting with endolysosomal SLC15A4)
- TCHH (trichohyalin)
- TMEM63A (transmembrane protein 63A)
- TRAIP (TRAF interacting protein)
- VIPR1 (vasoactive intestinal peptide receptor 1)
- WNT6 (Wnt family member 6)
- WWP2 (WW domain containing E3 ubiquitin protein ligase 2)
- ZFP36L2 (ZFP36 like 2 zinc finger CCCH-type)
- ZFX (zinc finger protein X-linked)
- ZNF423 (zinc finger protein 423)
- ZNF639 (zinc finger protein 639)
- ZNF701 (zinc finger protein 701)
- ZNF79 (zinc finger protein 79)

Decreased expression (100):
- LNPEP (leucyl and cystinyl aminopeptidase)
- CDK5RAP2 (CDK5 regulatory subunit associated protein 2)
- CLASP1 (cytoplasmic linker associated protein 1)
- GALK1 (galactokinase 1)
- PARP16 (poly(ADP-ribose) polymerase family member 16)
- STARD13 (StAR related lipid transfer domain containing 13)
- PIM2 (Pim-2 proto-oncogene, serine/threonine kinase)
- PNRC1 (proline rich nuclear receptor coactivator 1)
- CCDC88C (coiled-coil and HOOK domain protein 88C)
- SPRYD7 (SPRY domain containing 7)
- ANKS1A (ankyrin repeat and sterile alpha motif domain containing 1A)
- SPIDR (scaffold protein involved in DNA repair)
- GPRC5C (G protein-coupled receptor class C group 5 member C)
- HINFP (histone H4 transcription factor)
- ABHD18 (abhydrolase domain containing 18)
- MAFB (MAF bZIP transcription factor B)
- AP1B1 (adaptor related protein complex 1 subunit beta 1)
- RHBDF2 (rhomboid 5 homolog 2)
- WDR62 (WD repeat domain 62)
- H2AC14 (H2A clustered histone 14)
- NDRG4 (NDRG family member 4)
- CPPED1 (calcineurin like phosphoesterase domain containing 1)
- OXTR (oxytocin receptor)
- CISH (cytokine inducible SH2 containing protein)
- MINDY1 (MINDY lysine 48 deubiquitinase 1)
- LY6D (lymphocyte antigen 6 family member D)
- ASPSCR1 (ASPSCR1 tether for SLC2A4, UBX domain containing)
- GMIP (GEM interacting protein)
- PCSK1N (proprotein convertase subtilisin/kexin type 1 inhibitor)
- PGP (phosphoglycolate phosphatase)
- WDR91 (WD repeat domain 91)
- ABCC4 (ATP binding cassette subfamily C member 4 (PEL blood group))
- GABPA (GA binding protein transcription factor subunit alpha)
- ARHGEF5 (Rho guanine nucleotide exchange factor 5)
- ZNF282 (zinc finger protein 282)
- TIMM50 (translocase of inner mitochondrial membrane 50)
- NES (nestin)
- CLEC16A (C-type lectin domain containing 16A)
- FBXO31 (F-box protein 31)
- EVPL (envoplakin)
- RNF123 (ring finger protein 123)
- OTUD3 (OTU deubiquitinase 3)
- METTL25B (methyltransferase like 25B)
- MXD3 (MAX dimerization protein 3)
- ENTREP3 (endosomal transmembrane epsin interactor 3)
- VAV1 (vav guanine nucleotide exchange factor 1)
- CDK3 (cyclin dependent kinase 3)
- IRX4 (iroquois homeobox 4)
- MAP3K14 (mitogen-activated protein kinase kinase kinase 14)
- PRODH (proline dehydrogenase 1)
- ASH1L (ASH1 like histone lysine methyltransferase)
- WDCP (WD repeat and coiled coil containing)
- ZSCAN31 (zinc finger and SCAN domain containing 31)
- ANKRD36 (ankyrin repeat domain 36)
- TMEM260 (transmembrane protein 260)
- CAPG (capping actin protein, gelsolin like)
- NDRG1 (N-myc downstream regulated 1)
- MMP9 (matrix metallopeptidase 9)
- ATAD5 (ATPase family AAA domain containing 5)
- ECHDC3 (enoyl-CoA hydratase domain containing 3)
- CLSPN (claspin)
- LZTR1 (leucine zipper like post translational regulator 1)
- MYH9 (myosin heavy chain 9)
- JMJD4 (jumonji domain containing 4)
- IGFLR1 (IGF like family receptor 1)
- ZNF324 (zinc finger protein 324)
- FCHSD2 (FCH and double SH3 domains 2)
- SCAMP4 (secretory carrier membrane protein 4)
- ZNF8 (zinc finger protein 8)
- SLC12A7 (solute carrier family 12 member 7)
- CEP131 (centrosomal protein 131)
- FBXO46 (F-box protein 46)
- DSE (dermatan sulfate epimerase)
- DNM1 (dynamin 1)
- SP140L (SP140 like nuclear body protein)
- MEIS2 (Meis homeobox 2)
- PIGL (phosphatidylinositol glycan anchor biosynthesis class L)
- GCHFR (GTP cyclohydrolase I feedback regulator)
- NDUFAF7 (NADH:ubiquinone oxidoreductase complex assembly factor 7)
- SRGAP2 (SLIT-ROBO Rho GTPase activating protein 2)
- CEP72 (centrosomal protein 72)
- KLF3 (KLF transcription factor 3)
- LRRC37A2 (leucine rich repeat containing 37 member A2)
- CHKB (choline kinase beta)
- MRPL2 (mitochondrial ribosomal protein L2)
- MITF (melanocyte inducing transcription factor)
- GLB1L2 (galactosidase beta 1 like 2)
- LSM14B (LSM family member 14B)
- UBQLN4 (ubiquilin 4)
- SNAPC2 (small nuclear RNA activating complex polypeptide 2)
- ARHGAP5 (Rho GTPase activating protein 5)
- SH2B3 (SH2B adaptor protein 3)
- ZNF710 (zinc finger protein 710)
- INPP5A (inositol polyphosphate-5-phosphatase A)
- ZNF510 (zinc finger protein 510)
- KIAA0232 (KIAA0232)
- KATNBL1 (katanin regulatory subunit B1 like 1)
- TLCD3A (TLC domain containing 3A)
- UNC119 (unc-119 lipid binding chaperone)
- BRD1 (bromodomain containing 1)
